Organism: Homo sapiens
Source: Enrichr library LINCS L1000 Chem Pert
Set type: genes differentially expressed after treatment with a drug or compound
Resource: https://clue.io/

Up-regulated or higher (62):
- RAC2 (Rac family small GTPase 2)
- BCLAF1 (BCL2 associated transcription factor 1)
- CDC20 (cell division cycle 20)
- ACAD8 (acyl-CoA dehydrogenase family member 8)
- NPRL3 (NPR3 like, GATOR1 complex subunit)
- ALDH7A1 (aldehyde dehydrogenase 7 family member A1)
- ATP6V0A1 (ATPase H+ transporting V0 subunit a1)
- LMO4 (LIM domain only 4)
- ADH5 (alcohol dehydrogenase 5 (class III), chi polypeptide)
- HAVCR1 (hepatitis A virus cellular receptor 1)
- ARHGEF10 (Rho guanine nucleotide exchange factor 10)
- EI24 (EI24 autophagy associated transmembrane protein)
- CA3 (carbonic anhydrase 3)
- BCL7C (BAF chromatin remodeling complex subunit BCL7C)
- RASGRP2 (RAS guanyl releasing protein 2)
- FDFT1 (farnesyl-diphosphate farnesyltransferase 1)
- ADAM17 (ADAM metallopeptidase domain 17)
- ATP2B3 (ATPase plasma membrane Ca2+ transporting 3)
- APOE (apolipoprotein E)
- ADAM8 (ADAM metallopeptidase domain 8)
- PTPN12 (protein tyrosine phosphatase non-receptor type 12)
- NRXN2 (neurexin 2)
- CAMK2B (calcium/calmodulin dependent protein kinase II beta)
- CDKN2A (cyclin dependent kinase inhibitor 2A)
- APLNR (apelin receptor)
- H2BC4 (H2B clustered histone 4)
- PPWD1 (peptidylprolyl isomerase domain and WD repeat containing 1)
- BAHCC1 (BAH domain and coiled-coil containing 1)
- DSG2 (desmoglein 2)
- CFAP68 (cilia and flagella associated protein 68)
- COPZ1 (coat protein complex I subunit zeta 1)
- HLA-F-AS1 (HLA-F antisense RNA 1)
- PNP (purine nucleoside phosphorylase)
- CEP104 (centrosomal protein 104)
- FOXC2 (forkhead box C2)
- DCAF7 (DDB1 and CUL4 associated factor 7)
- TEAD3 (TEA domain transcription factor 3)
- ADRA1A (adrenoceptor alpha 1A)
- HLA-DRB6 (major histocompatibility complex, class II, DR beta 6 (pseudogene))
- ADAM12 (ADAM metallopeptidase domain 12)
- RAB11A (RAB11A, member RAS oncogene family)
- ZNF821 (zinc finger protein 821)
- BBIP1 (BBSome interacting protein 1)
- PIGB (phosphatidylinositol glycan anchor biosynthesis class B)
- PRPF18 (pre-mRNA processing factor 18)
- TAF1A (TATA-box binding protein associated factor, RNA polymerase I subunit A)
- PCBD1 (pterin-4 alpha-carbinolamine dehydratase 1)
- DBP (D-box binding PAR bZIP transcription factor)
- DTNA (dystrobrevin alpha)
- CHAC1 (ChaC glutathione specific gamma-glutamylcyclotransferase 1)
- RAD50 (RAD50 double strand break repair protein)
- CHRNA4 (cholinergic receptor nicotinic alpha 4 subunit)
- COIL (coilin)
- PWP1 (PWP1 homolog, endonuclein)
- RAB14 (RAB14, member RAS oncogene family)
- CD93 (CD93 molecule)
- AHCYL2 (adenosylhomocysteinase like 2)
- UBQLN2 (ubiquilin 2)
- TMEM62 (transmembrane protein 62)
- ACAA2 (acetyl-CoA acyltransferase 2)
- CTNNAL1 (catenin alpha like 1)
- CAND1 (cullin associated and neddylation dissociated 1)

Down-regulated or lower (74):
GUCY1A2 FOLH1 CALM1 ETF1 TM9SF3 BBLN CDC16 TNIP1 CDT1 LAGE3 GPX1 APOL5 CIZ1 LARP1 COL4A6 PIP4K2B CD3G CALCRL MYDGF CNOT4 ADCY1 LRRC41 BCAR3 LSR DUSP3
RAB27A DCAKD ANKRD12 KIF14 ZNF586 ALDOC GPLD1 CD58 ARL1 GAS7 KHDC4 WASF3 GPX7 PSME2 CLTA ALDH3B1 DECR1 AMD1 BCL6 APPBP2 ERC2-IT1 CES3 SATB1 ANXA3 ANKRD2
DHX9 ZC2HC1C ASS1 CASKIN2 CDC14A EED NUCB2 ATP8B4 CLEC5A ACTB FXYD3 MTCL1 FEZ2 CDC42EP1 TACC2 MYL9 CALR IFFO1 PGGHG PAFAH1B3 CTRL EGFR BACH1 ADAM5

Gene set: CPC015 MCF7 24H-oxfendazole-10.0
